Organism: Homo sapiens
Source: Harmonizome dataset Carcinogenome Chemical Perturbation Carcinogenicity Signatures
Set type: small molecule perturbation
Association: gene-small molecule perturbation associations by differential expression of gene following small molecule perturbation
Measurement: gene expression by L1000 assay

Increased expression (55):
E2F2, AMDHD2, MINDY1, SQOR, IKBKE, CAPN1, NMU, MAP7, CXCL2, PEX11A, GHR, CCL2, AGL, CNPY3, SSBP2, CDC45, CYB561, FASTKD5, EPHB2, HSPA1A, GARRE1, RIBC2, SSX1, INSL6, ALOX15,
PTTG1, H2AP, CCNO, EPHA3, HSD3B1, SOX1, AIG1, DIPK1A, SMPDL3B, UTP3, ATP11B, DNAI4, TEF, ADGB, ADAMTS3, RSPH14, CENPU, RPS6KA1, DMTF1, ADRA1B, ZNF589, PARP2, AANAT, KIF3A, NME5,
ANKRD37, PDE6A, PITPNM3, NEUROG2, PLAAT3

Decreased expression (32):
- PCK2 (phosphoenolpyruvate carboxykinase 2, mitochondrial)
- USP6NL (USP6 N-terminal like)
- ADI1 (acireductone dioxygenase 1)
- TARBP1 (tRNA guanosine 2 -O-methyltransferase TARBP1)
- SLC7A5 (solute carrier family 7 member 5)
- CCNB2 (cyclin B2)
- LDHD (lactate dehydrogenase D)
- EIF5 (eukaryotic translation initiation factor 5)
- TCEAL4 (transcription elongation factor A like 4)
- FHL2 (four and a half LIM domains 2)
- SESN1 (sestrin 1)
- ITGB1BP1 (integrin subunit beta 1 binding protein 1)
- IFRD2 (interferon related developmental regulator 2)
- NRBP1 (nuclear receptor binding protein 1)
- C5 (complement C5)
- HLA-DMA (major histocompatibility complex, class II, DM alpha)
- RFC2 (replication factor C subunit 2)
- GRN (granulin precursor)
- UBE3C (ubiquitin protein ligase E3C)
- WDR43 (WD repeat domain 43)
- RIC8A (RIC8 guanine nucleotide exchange factor A)
- MOK (MOK protein kinase)
- PPP2R5E (protein phosphatase 2 regulatory subunit B'epsilon)
- CD58 (CD58 molecule)
- FBXO7 (F-box protein 7)
- PCSK1N (proprotein convertase subtilisin/kexin type 1 inhibitor)
- ACOD1 (aconitate decarboxylase 1)
- POMGNT1 (protein O-linked mannose N-acetylglucosaminyltransferase 1 (beta 1,2-))
- BZW2 (basic leucine zipper and W2 domains 2)
- CDC42SE1 (CDC42 small effector 1)
- TLCD3A (TLC domain containing 3A)
- E2F6 (E2F transcription factor 6)

Set: CRCGN011_HEPG2_24H:C04
dimethoxane 4.95 um perturbation at 24 h in HEPG2 (Carcinogenome)
